Esmolol (hydrochloride)_AsPC-1
Homo sapiens, Harmonizome dataset Tahoe Therapeutics Tahoe 100M Perturbation Atlas

Esmolol (hydrochloride) perturbation in AsPC-1 cell line (Tahoe Therapeutics)

Set type: drug perturbation
Association: gene-drug perturbation associations by differential expression of gene following drug perturbation
Measurement: gene expression by RNA-seq

Increased expression (100):
- AKAP12 (A-kinase anchoring protein 12)
- EGFR (epidermal growth factor receptor)
- LAMA4 (laminin subunit alpha 4)
- FLNB (filamin B)
- PSD3 (pleckstrin and Sec7 domain containing 3)
- VCAN (versican)
- GAPDH (glyceraldehyde-3-phosphate dehydrogenase)
- SLC38A2 (solute carrier family 38 member 2)
- GPRC5A (G protein-coupled receptor class C group 5 member A)
- ITGA6 (integrin subunit alpha 6)
- MYOF (myoferlin)
- ARHGAP42 (Rho GTPase activating protein 42)
- MUC17 (mucin 17, cell surface associated)
- ITPRID2 (ITPR interacting domain containing 2)
- VCL (vinculin)
- DOCK5 (dedicator of cytokinesis 5)
- PTPRR (protein tyrosine phosphatase receptor type R)
- LMO7 (LIM domain 7)
- FNDC3B (fibronectin type III domain containing 3B)
- KCNK1 (potassium two pore domain channel subfamily K member 1)
- UACA (uveal autoantigen with coiled-coil domains and ankyrin repeats)
- NFAT5 (nuclear factor of activated T cells 5)
- ARPC1B (actin related protein 2/3 complex subunit 1B)
- BCL2L1 (BCL2 like 1)
- PRELID2 (PRELI domain containing 2)
- EZR (ezrin)
- VIM (vimentin)
- FOXO1 (forkhead box O1)
- EFNA5 (ephrin A5)
- NDRG1 (N-myc downstream regulated 1)
- PABPC1 (poly(A) binding protein cytoplasmic 1)
- NPSR1 (neuropeptide S receptor 1)
- ITGA2 (integrin subunit alpha 2)
- ATP2B4 (ATPase plasma membrane Ca2+ transporting 4)
- ITGB4 (integrin subunit beta 4)
- ERBIN (erbb2 interacting protein)
- AHNAK (AHNAK nucleoprotein)
- S100A10 (S100 calcium binding protein A10)
- LDHA (lactate dehydrogenase A)
- AKAP13 (A-kinase anchoring protein 13)
- EMP1 (epithelial membrane protein 1)
- SMAD3 (SMAD family member 3)
- ANXA11 (annexin A11)
- LOC112694756 (uncharaterized LOC112694756)
- SDC4 (syndecan 4)
- TBC1D8 (TBC1 domain family member 8)
- YWHAZ (tyrosine 3-monooxygenase/tryptophan 5-monooxygenase activation protein zeta)
- BAIAP2L1 (BAR/IMD domain containing adaptor protein 2 like 1)
- DCBLD2 (discoidin, CUB and LCCL domain containing 2)
- MPRIP (myosin phosphatase Rho interacting protein)
- WWC1 (WW and C2 domain containing 1)
- ASPH (aspartate beta-hydroxylase)
- APLP2 (amyloid beta precursor like protein 2)
- JMJD1C (jumonji domain containing 1C)
- CORO1C (coronin 1C)
- MYO1E (myosin IE)
- SPTBN1 (spectrin beta, non-erythrocytic 1)
- MAML2 (mastermind like transcriptional coactivator 2)
- SRRM2 (serine/arginine repetitive matrix 2)
- TRIO (trio Rho guanine nucleotide exchange factor)
- DPYSL2 (dihydropyrimidinase like 2)
- FAT1 (FAT atypical cadherin 1)
- DDX60L (DExD/H-box 60 like)
- PITPNC1 (phosphatidylinositol transfer protein cytoplasmic 1)
- RASAL2 (RAS protein activator like 2)
- PDE4D (phosphodiesterase 4D)
- CD59 (CD59 molecule (CD59 blood group))
- MYH9 (myosin heavy chain 9)
- ESYT2 (extended synaptotagmin 2)
- ZBTB20 (zinc finger and BTB domain containing 20)
- DSPP (dentin sialophosphoprotein)
- HMGA2 (high mobility group AT-hook 2)
- POTEF (POTE ankyrin domain family member F)
- SEPTIN9 (septin 9)
- EHBP1 (EH domain binding protein 1)
- TSC22D2 (TSC22 domain family member 2)
- COL17A1 (collagen type XVII alpha 1 chain)
- ACTN4 (actinin alpha 4)
- SLC2A1 (solute carrier family 2 member 1)
- ARHGAP29 (Rho GTPase activating protein 29)
- RABGAP1L (RAB GTPase activating protein 1 like)
- CDH17 (cadherin 17)
- STK39 (serine/threonine kinase 39)
- CLIP2 (CAP-Gly domain containing linker protein 2)
- ROCK2 (Rho associated coiled-coil containing protein kinase 2)
- SLC20A1 (solute carrier family 20 member 1)
- CEACAM1 (CEA cell adhesion molecule 1)
- UBE2H (ubiquitin conjugating enzyme E2 H)
- RAPH1 (Ras association (RalGDS/AF-6) and pleckstrin homology domains 1)
- IGFBP3 (insulin like growth factor binding protein 3)
- SEMA3C (semaphorin 3C)
- RCOR1 (REST corepressor 1)
- PLEKHA1 (pleckstrin homology domain containing A1)
- TGM2 (transglutaminase 2)
- B4GALT5 (beta-1,4-galactosyltransferase 5)
- TMEM164 (transmembrane protein 164)
- CD9 (CD9 molecule)
- DSG2 (desmoglein 2)
- PHLDA1 (pleckstrin homology like domain family A member 1)
- PALM2AKAP2 (PALM2 and AKAP2 fusion)

Decreased expression (100):
- LAMB3 (laminin subunit beta 3)
- DHRS9 (dehydrogenase/reductase 9)
- TPT1 (tumor protein, translationally-controlled 1)
- CALM2 (calmodulin 2)
- HSPA5 (heat shock protein family A (Hsp70) member 5)
- ARPC1A (actin related protein 2/3 complex subunit 1A)
- TMSB10 (thymosin beta 10)
- HSPH1 (heat shock protein family H (Hsp110) member 1)
- MAP4K4 (mitogen-activated protein kinase kinase kinase kinase 4)
- SMURF1 (SMAD specific E3 ubiquitin protein ligase 1)
- DNAJA1 (DnaJ heat shock protein family (Hsp40) member A1)
- HNRNPU (heterogeneous nuclear ribonucleoprotein U)
- HSP90AA1 (heat shock protein 90 alpha family class A member 1)
- GBE1 (1,4-alpha-glucan branching enzyme 1)
- LMTK2 (lemur tail kinase 2)
- UPP1 (uridine phosphorylase 1)
- CLMP (CXADR like cell adhesion molecule)
- RAB1A (RAB1A, member RAS oncogene family)
- ABTB3 (ankyrin repeat and BTB domain containing 3)
- PMM2 (phosphomannomutase 2)
- EIF3H (eukaryotic translation initiation factor 3 subunit H)
- MXD1 (MAX dimerization protein 1)
- FTL (ferritin light chain)
- KLK10 (kallikrein related peptidase 10)
- PARD3 (par-3 family cell polarity regulator)
- MORF4L2 (mortality factor 4 like 2)
- CAP1 (cyclase associated actin cytoskeleton regulatory protein 1)
- INTS6 (integrator complex subunit 6)
- ABHD3 (abhydrolase domain containing 3, phospholipase)
- TRA2A (transformer 2 alpha homolog)
- PPARD (peroxisome proliferator activated receptor delta)
- CLINT1 (clathrin interactor 1)
- RPS24 (ribosomal protein S24)
- KDM3A (lysine demethylase 3A)
- BMP6 (bone morphogenetic protein 6)
- FUT8 (fucosyltransferase 8)
- HSP90B1 (heat shock protein 90 beta family member 1)
- ZSWIM6 (zinc finger SWIM-type containing 6)
- BLZF1 (basic leucine zipper nuclear factor 1)
- FMNL2 (formin like 2)
- RAB7A (RAB7A, member RAS oncogene family)
- MBOAT2 (membrane bound glycerophospholipid O-acyltransferase 2)
- HM13 (histocompatibility minor 13)
- NOP58 (NOP58 ribonucleoprotein)
- SIPA1L1 (signal induced proliferation associated 1 like 1)
- KLF5 (KLF transcription factor 5)
- SENP5 (SUMO specific peptidase 5)
- FXR1 (FMR1 autosomal homolog 1)
- WSB1 (WD repeat and SOCS box containing 1)
- USP34 (ubiquitin specific peptidase 34)
- RLF (RLF zinc finger)
- SUCO (SUN domain containing ossification factor)
- THBD (thrombomodulin)
- ZNF83 (zinc finger protein 83)
- MARK3 (microtubule affinity regulating kinase 3)
- RAB2A (RAB2A, member RAS oncogene family)
- MARCHF6 (membrane associated ring-CH-type finger 6)
- HSPA9 (heat shock protein family A (Hsp70) member 9)
- SEC31A (SEC31 homolog A, COPII component)
- RPL35A (ribosomal protein L35a)
- EIF3A (eukaryotic translation initiation factor 3 subunit A)
- PSMD14 (proteasome 26S subunit, non-ATPase 14)
- UBAP2 (ubiquitin associated protein 2)
- MON2 (MON2 regulator of endosome-to-Golgi trafficking)
- DIS3 (DIS3 exosome endoribonuclease and 3'-5' exoribonuclease)
- EXT1 (exostosin glycosyltransferase 1)
- MYSM1 (Myb like, SWIRM and MPN domains 1)
- BTAF1 (B-TFIID TATA-box binding protein associated factor 1)
- CANX (calnexin)
- GNAS (GNAS complex locus)
- CAMK1D (calcium/calmodulin dependent protein kinase ID)
- PNPLA8 (patatin like domain 8, phospholipase A2)
- GFPT1 (glutamine--fructose-6-phosphate transaminase 1)
- NOLC1 (nucleolar and coiled-body phosphoprotein 1)
- COPB2 (coat protein complex I subunit beta 2)
- SPDYA (speedy/RINGO cell cycle regulator family member A)
- ZHX2 (zinc fingers and homeoboxes 2)
- COG5 (component of oligomeric golgi complex 5)
- NHERF2 (NHERF family PDZ scaffold protein 2)
- TM9SF3 (transmembrane 9 superfamily member 3)
- NAP1L4 (nucleosome assembly protein 1 like 4)
- MCU (mitochondrial calcium uniporter)
- IER3 (immediate early response 3)
- NAMPT (nicotinamide phosphoribosyltransferase)
- TMEM106B (transmembrane protein 106B)
- SMNDC1 (survival motor neuron domain containing 1)
- TBC1D15 (TBC1 domain family member 15)
- ARHGEF10 (Rho guanine nucleotide exchange factor 10)
- PJA2 (praja ring finger ubiquitin ligase 2)
- AK1 (adenylate kinase 1)
- VRK2 (VRK serine/threonine kinase 2)
- DNAJC3 (DnaJ heat shock protein family (Hsp40) member C3)
- STC1 (stanniocalcin 1)
- TXNRD1 (thioredoxin reductase 1)
- CD164 (CD164 molecule)
- STIP1 (stress induced phosphoprotein 1)
- COPA (coat protein complex I subunit alpha)
- FGFR1 (fibroblast growth factor receptor 1)
- TAX1BP1 (Tax1 binding protein 1)
- RIOK3 (RIO kinase 3)
